# AE-88-WQ63_10uM

Organism: Homo sapiens
Source: Harmonizome dataset NIBR DRUG-seq U2OS MoA Box Gene Expression Profiles
Set type: drug perturbation
Association: gene-drug perturbation associations by differential expression of gene following drug perturbation
Measurement: gene expression by RNA-seq

Dose=10uM, Pictilisib, panPI3K inhibitor targeting PIK3CA, PIK3CB (Novartis, 17755052)

Increased expression (383):
VIM NPC2 NNMT ITM2C MT1E RPL3 RACK1 CTSB RPL13A TPT1 SQSTM1 RPS4X CCN2 EEF1D EIF1 RPL15 IL18 RPL4 RPS2 RPL10A RPL19 RPL9 EIF3L MRPL13 EEF1A1
RPL5 RPL23 RPL12 MT2A PMEPA1 HRNR FTH1 TIMP1 GRN RPL7A ITGB5 HDAC5 NBEAL1 GABARAP NOP53 RPS6 IGFBP7 RPS8 RSL24D1 SFTPA2 RPLP2 RPS3A RPL11 RPLP1 SLC25A3
RPS24 GLRX RPL27A EIF3K RPL7 RPS13 MYL12A VMP1 MT1H RPL28 IMPDH2 RPS9 SERF2 RPL26 SLC25A5 CLPTM1L GABARAPL1 YPEL3 EIF3F EEF1B2 AMIGO2 ATP5MC2 RPS23 GPX4 FTL
RPL6 PPP3CA RPS18 RPL34 SMIM29 RPS27A RPS3 CAV1 RPS7 GDF15 RPS11 CD59 ABTB1 BEX2 BEST1 CD44 RPL32 PFDN5 MAFF RPL27 EXT1 HEXA PRR9 WDR45 UBALD2
RPS15A RPL14 NACA POLR1D RPS16 SCG5 VAT1 CLTA ACD SLC25A6 KISS1 IER3 EIF3H COL4A2 CEBPD SERPINE1 ZNF581 RPL29 LAMA1 B2M ESM1 UBXN1 TXNIP RPL37 PPP1R15A
GNAS ACTG1 TMEM45A TRAPPC6A RPL31 TMSB10 EIF3D COX4I1 RPS20 PTTG1IP EGFL7 UBA52 HLA-E ETHE1 CATSPER1 EDN1 CSTB SYF2 DDOST LEPROT RNASEH2A RPL35A TIMP2 IGBP1 DUSP12
EMP1 AMTN SSR3 MIMS2 PIK3IP1 OLA1 GOLT1A WIPI1 RPSA APEX1 CMTM3 LETMD1 ETNK2 KLHL5 RBMS2 TMBIM6 KRT18 RPL22 CITED2 MGST3 HTRA1 RPL8 TNFRSF11B RPL23A FBXO32
ERGIC3 COMMD6 RFTN1 CDKN1C FRMD6 PABPC1 PPP1R18 CALCOCO1 YBX3 RPS10 DALRD3 GPR176 LTAP1 OPTN RPL18 LRP10 HBP1 PMPCB MAFK MT1X RPL36AL ZFHX3 SH2D5 EEF1G SLC2A3
CLDN1 CTDSP1 VGLL3 ETV4 PCID2 RPS12 RNASEK MIF4GD SPG21 TMEM219 CD63 FHL2 ITGA3 MGAT4B CTSL HLA-C PCLO NMRK1 MAP3K7CL TOMM20 ZFP36L1 HLA-B BCL2L1 CYB5R3 VEGFB
KLF6 HS1BP3 CCL3 SHC1 OCIAD2 SAT2 SELENOP ZNF114 SERPING1 NOA1 EIF3M NATD1 GSTO1 NDRG1 ATRAID BTN3A3 TGM2 CAMK2D KLHL24 LGALS3 COX7A2L DMKN RASGRF1 DDX17 MYL12B
YIPF3 SAMD4A TMEM59L NPDC1 BIRC7 SLTM CD109 HSD17B14 PNRC1 SP140 RPS19 CSNK2B MYC RPL30 SARAF ZER1 WIPI2 CHMP1B IL6 ALKBH7 POLD4 TOM1 MMP2 NEDD9 SPSB3
SERINC3 RPS17 RPL38 BBC3 NHSL2 SH3PXD2A LRRC41 COL13A1 SLFN5 CD9 DYSF YPEL1 MFAP5 WBP2 ANTXR1 CASP4 GMFG EIF4B HLA-A LDHB ACTN1 MFGE8 FMNL1 CREBRF DNMBP
CTSD RFNG SPTBN1 CTDSP2 FURIN MAGED2 MXD4 TMOD1 NSA2 PSG9 BEX4 TRIM8 TMEM101 EGR2 ABRAXAS1 CCL20 PLK3 SHF INHBA DHX40 MRPL10 BBS12 FCGRT DOK5 DDIT3
LRRC8A AEBP1 SPNS1 RPS5 PSG4 PGLS TMEM134 IER2 NCK2 NME2 ARRDC1 TOMM7 MDK RHOBTB1 TMEM59 SREBF2 RGL2 RTRAF TAGLN ID3 PODXL FRAT2 DCDC2C PCBP2 BET1L
INO80B HMOX1 CYBRD1 MSRB2 SLC41A3 RPL18A HRK THNSL2 EVA1A ZNF90 ARHGEF28 PGM5 LTBP3 TP53I3 MRPS27 NTM MCRIP1 CAPRIN2 TEP1 CERS2 CLIP3 PRDX5 FDFT1 BBOF1 SLC66A1
TM4SF1 LUM TBC1D2B TSTD1 YPEL2 CCL3L1 STX16 RNASE1

Decreased expression (584):
DHRS2, COTL1, JPT1, CENPM, TPI1, EIF4EBP1, TUBB4B, DTYMK, RRM2, TFDP1, NDUFAF8, CENPX, PRDX1, TUBA1B, TUBG1, BIRC5, TUBB, THY1, PHGDH, MYBL2, CCT7, PDZD2, SNRPB, COX8A, TK1,
OAZ1, GPC1, SRMS, ATOX1, HSPB1, HNRNPAB, MTHFD2, PFN1, PSMC3, POP7, NME1, KRT75, ATP5MC1, LSM7, DDIT4, SDF2L1, ENO1, HSPA1A, CYCS, TUBA3C, TEDC2, AP2S1, XRCC6, REXO2, PSMD8,
UPP1, LOC112694756, LMNA, UBE2C, GINS2, NAA38, DEF8, PGK1, HSD17B10, CRABP2, MTCH1, EIF5AL1, SDC1, MRPL12, MCM3, S100A9, RFC2, ECHS1, RPS19BP1, RANBP1, RRP36, MRPL30, HNRNPD, UQCC2, ADRM1,
UQCR10, CCNI, PRELID1, E2F1, PDLIM1, DYNLL2, TIMM13, NES, TXNL4A, EDN2, GLS2, POLR2E, RBM14-RBM4, EIF6, MRPL14, PLOD1, PSMD2, POLR2L, POLR2J, CCNE1, DCXR, CHAC1, NHP2, TOMM5, LDHA,
MYL6, DNAJB1, NTMT1, FKBP4, TMSB4X, RANGAP1, KRT80, ROMO1, MEA1, DNAJC5, AP2M1, GPX1, ATP5MF, PSAT1, NUDC, DNAJA1, STMN1, NDUFB10, HRCT1, VPS72, SAC3D1, NDUFS6, NUDT15, PHPT1, SNRPC,
BOP1, MAGED1, SLC25A10, KRT10, NCAPH2, ITGAE, TIMM44, POLR3K, ILF2, CALB2, SERPINH1, CEBPG, MRPS11, PPIE, SNRPG, HDGF, CSE1L, PGP, POLR2F, C1orf122, SLC25A21, FUS, AURKB, SSNA1, RAD51,
LRR1, POLR2I, TYMS, SCO2, TIMM23, GSTM4, RBM8A, PSMB6, SRSF2, RAB7B, YBX1, FEN1, C11orf24, BOLA2B, TIMM8B, LSM4, PYCR1, NOL12, TRIM16, ZCCHC17, TFRC, SLC1A5, PSMB5, NME4, SF3B5,
NDUFA13, LAGE3, TMEM109, MRPL41, PPM1G, MAB21L4, MRPL52, EDARADD, ACOT7, NUBP2, NEDD8, TACC3, STRA6, PSMG3, DNAJC9, ELOB, TSEN15, CDC45, PARK7, DCTPP1, CISD3, CDCA5, MRPS34, MPRIP, USP39,
USP5, POLA2, NDUFA9, AKR1B1, ANAPC11, SIVA1, PSMD3, TBCB, NOP56, CDC20, PSRC1, DNAJC8, MICOS10, MED10, DENR, LSM10, MYDGF, CCDC167, TIMCC, KCNMA1, MAP7D1, NUDT16L1, SEC61A1, DDX56, PTMA,
PFDN1, MELK, GPT2, GPS1, HNRNPA2B1, SUMO2, GTF3C5, SKA1, TOMM40, ZWINT, CALM1, CALR, MCM7, BUD31, SAFB, PTGES2, NUP62, FHOD1, COA3, UQCRQ, HAUS8, DYNLL1, PSMC5, PRPF31, KRT81,
GADD45GIP1, TRIP13, RAN, HSPBP1, CENPO, TUBB2B, UBB, PUF60, MTLN, SUV39H1, PBK, IRAK1, UQCC3, SLC39A3, AP1M2, PAFAH1B3, STIP1, SRSF9, BCL2L12, CCT5, PHF19, TIMM10, PHLDA2, SLC6A9, TUFM,
PTCD1, TAF6, TMEM37, POP5, TENT5B, PPIF, TMED9, CACYBP, NT5DC2, MLF2, EIF3B, KRT15, GPATCH4, MFSD2A, SPC25, COX7A2, APLP1, PMF1-BGLAP, DNMT1, DGCR6L, EFR3B, BID, NCLN, KIF22, UNC13D,
ATG101, UBE2J2, SLC3A2, NDUFS8, WDR62, PACSIN3, ANAPC5, PSPH, HAX1, PKM, CKB, MRM2, RAD51C, NF2, DHX30, SLC1A4, C19orf25, MTFP1, PKMYT1, UQCRC1, MICALL2, MCM10, RPS6KA1, SLC25A15, YKT6,
SLC7A11, SZRD1, PCBP4, BRI3BP, KCNJ3, PRPF4, MCM5, IPO4, NDUFA11, PGAM4, MCM4, LGALS1, PAXX, MCM6, SEC13, RECQL4, SNRNP25, CDC6, C1QTNF2, GMPPB, CDCA8, POLR1B, SRSF3, AUNIP, ELAVL1,
PTOV1, LRRC59, PPP4C, BCL7C, PUSL1, FLAD1, RBM3, EXO5, CDC25A, CCND3, CENPS-CORT, MMACHC, CXCL14, HRAS, LCTL, AHSA1, EME1, EEF1A2, PRPF19, SMG9, CD320, TIMP3, FANCA, MRPL23, CLSPN,
PSMD13, PLEKHJ1, MAGEA1, POLE, EPHB3, CKS1B, MRPL17, POC1A, GNB1, CKLF, CEP76, TUSC2, FSCN1, PPIH, P4HA2, PPIL1, IFRD2, FAAP24, COMMD4, PFDN2, NTHL1, MRPS7, RAD54L, THOP1, SHMT2,
ATRIP, TUBA1C, CDCA3, PIKFYVE, CHTF18, BUD23, FANCD2, FAH, MRPL49, SPATA33, CYB5A, PHF5A, CNN1, CLDN4, MTHFD1, CDCA4, CA12, BMS1, PAF1, CKAP4, GINS4, SKA3, HSPD1, CENPW, AURKA,
MRPL20, ATAD3B, DUS3L, POLE4, WDR5, SNU13, WDR46, PSME3, HSPE1, GRWD1, MIIP, POLR1A, CMSS1, TANK, CHCHD2, ANKRD54, ASB6, EIF2S1, DTL, USB1, FES, NDUFB2, LRPAP1, EDF1, NOLC1,
HMBS, RPN1, STOML2, COPS6, EFHD2, RNPS1, CENPV, ZNF35, GUK1, PLCXD1, LMNB2, PSMA7, RBM10, KEAP1, ZNF749, WDR4, SAMD11, TCF15, PNKD, ARPC5L, BIK, NDUFS7, KIF18B, CNOT9, TBCD,
MRPL58, S1PR3, ATP6V0C, AARD, PALM3, ATAD3A, SAE1, TIMM50, UNKL, JTB, LRRFIP2, CDK4, MRPL57, EARS2, KIF2C, TCF19, YRDC, WRAP53, EBNA1BP2, IGFBP6, NAP1L4, XPO1, PELP1, XRCC3, RRP12,
IMPDH1, HDLBP, NXT1, POLE3, RRP9, CYREN, P3H4, SHCBP1, TRAP1, TNNT2, FADS2, CDC7, NDUFB9, RNF187, FASTKD4, PSME2, PRC1, BCL7B, ASRGL1, ORC6, DSN1, TUBA4A, HES6, PRDX3, SRRT,
WDR18, CNTNAP1, POLD1, TUBB2A, CCDC85B, TEF, GMNN, PMM1, TMEM106C, NOC2L, MARCKSL1, UBE2L3, CCNA2, SMARCB1, SNRPA1, COX5B, GAMT, AKIRIN1, SREBF1, XPO6, NR2F6, TMA7, ERI3, RUVBL2, TRMU,
NDUFB8, DDX49, BOLA3, PITHD1, TNNC1, EIF4A3, PGRMC1, MGME1, SMARCA4, PFN2, RTCB, SEM1, TRIP10, CSNK2A2, ORMDL3, ZNHIT1, BUB1B, EIF2S2, S100A11, MTG1, ANKRD52, UBE2S, COX7B, SCAF1, FGF21,
NFATC2, NFE2, CDKN2C, S100A2, TPX2, IPO9, RAB26, RASSF4, TMEM255A

Link: https://pubchem.ncbi.nlm.nih.gov/compound/17755052
